Organism: Homo sapiens
Source: Enrichr library LINCS L1000 Chem Pert
Set type: genes differentially expressed after treatment with a drug or compound
Resource: https://clue.io/

Up-regulated or higher (87):
AAGAB ABI2 AFP AKAP13 AKT3 AMDHD2 AMZ2 ANKRD12 ARHGAP28 ARID4B BLTP1 C2CD2L CA12 CALM1 CARHSP1 CBFA2T2 CBLB CD81 CDC14A CEP97 CHD4 COX7A2 CRYGB CRYGC CTSL
DBF4 DEFB1 DRD1 DSG2 EHD2 EHMT1 EP300 FBXO9 FRMPD1 FZD9 GJB5 GRM1 HMGCS1 HTR5A IFT81 IGHM IL5RA IMPDH1 IMPG1 ITGA4 KCNQ1 KIF22 KLHL9 MAP2K2 MTMR7
NAXD NCR3 NOTCH1 NPEPL1 NQO2 NR4A2 OR10J1 PDE4DIP PRAF2 PRKCI PRX PRY PSMD9 PSRC1 PTBP2 PTK2B PTMA REEP4 RELB RNF34 RPA1 RREB1 RTN3 SEC63 SERPINB13
SLC25A13 SLC38A7 SMC1A SOD2 SPINK2 SRC TBXA2R TMEM106C TMT1A TOR1AIP1 XK ZSCAN32

Down-regulated or lower (49):
- ADA (adenosine deaminase)
- AHSA1 (activator of HSP90 ATPase activity 1)
- AKR1C1 (aldo-keto reductase family 1 member C1)
- ALDH18A1 (aldehyde dehydrogenase 18 family member A1)
- ANXA11 (annexin A11)
- APC (APC regulator of Wnt signaling pathway)
- APC2 (APC regulator of Wnt signaling pathway 2)
- ARHGAP25 (Rho GTPase activating protein 25)
- ARHGEF7 (Rho guanine nucleotide exchange factor 7)
- ATP9A (ATPase phospholipid transporting 9A)
- BCL7A (BAF chromatin remodeling complex subunit BCL7A)
- BCLAF1 (BCL2 associated transcription factor 1)
- CAMSAP1 (calmodulin regulated spectrin associated protein 1)
- CASP1 (caspase 1)
- CDC42BPA (CDC42 binding protein kinase alpha)
- CEACAM5 (CEA cell adhesion molecule 5)
- CIB2 (calcium and integrin binding family member 2)
- CORIN (corin, serine peptidase)
- DNAAF2 (dynein axonemal assembly factor 2)
- DOCK6 (dedicator of cytokinesis 6)
- EIF2B3 (eukaryotic translation initiation factor 2B subunit gamma)
- FGA (fibrinogen alpha chain)
- GLP2R (glucagon like peptide 2 receptor)
- GOLPH3 (golgi phosphoprotein 3)
- GRK6 (G protein-coupled receptor kinase 6)
- IL6ST (interleukin 6 cytokine family signal transducer)
- KRT12 (keratin 12)
- LOC644450
- MRPL24 (mitochondrial ribosomal protein L24)
- NRG1 (neuregulin 1)
- PLEKHH3 (pleckstrin homology, MyTH4 and FERM domain containing H3)
- PTPN21 (protein tyrosine phosphatase non-receptor type 21)
- PYY (peptide YY)
- RGS2 (regulator of G protein signaling 2)
- RPAIN (RPA interacting protein)
- URI1 (URI1 prefoldin like chaperone)
- WASHC3 (WASH complex subunit 3)
- YRDC (yrdC N6-threonylcarbamoyltransferase domain containing)
- ZMIZ1 (zinc finger MIZ-type containing 1)
- ZNF783 (zinc finger protein 783)
- ZNF787 (zinc finger protein 787)
- ZNF79 (zinc finger protein 79)
- ZNHIT2 (zinc finger HIT-type containing 2)
- ZNHIT3 (zinc finger HIT-type containing 3)
- ZNHIT6 (zinc finger HIT-type containing 6)
- ZSCAN12 (zinc finger and SCAN domain containing 12)
- ZSCAN16 (zinc finger and SCAN domain containing 16)
- ZYX (zyxin)
- ZZEF1 (zinc finger ZZ-type and EF-hand domain containing 1)

Set: CPC002 HA1E 6H-l-741,626-10.0
